Organism: Mus musculus
Source: Enrichr library TF Perturbations Followed by Expression
Set type: genes differentially expressed after knockdown, knockout, mutation or overexpression of the named gene
Resource: http://www.ncbi.nlm.nih.gov/geo/

Up-regulated or higher (230):
Pck1, Cyp39a1, Itih4, Ndufv3, Rps21, Rbp4, Hsd17b6, Aldh1b1, SULT1D1P, Cela1, Gldc, Rpl39, Fgl1, Gckr, Vamp8, Rpl41, Cox7a2, Rbp1, Ppa1, Msrb1, Apoa2, Uqcrh, Gc, Hsd11b1, Retsat,
Rpl19, Ndufa7, Hal, Gabarapl1, Rnf125, Gapdh, Apoc1, Gnmt, Ifitm2, Etfa, Rnase4, Proc, Crot, Cox6c, Cox6b1, Angptl3, Tmem256, Agt, Hrg, Rnf145, Dhcr24, Chchd2, Apob, Gadd45g, Uqcr11,
Pebp1, Hacl1, Actb, Serpinf2, Afm, Ctsb, Ndufa2, Ass1, Mpc2, Ttpa, Plg, Slc38a4, Fgg, Rplp2, Rps28, Psma5, Cps1, Psap, Retreg1, Serpind1, Acadvl, Rcl1, Cyc1, Rps15a, Ndufc1,
Rps27l, Maob, Rpl35a, H2bc13, Cfi, Rpl9, Etfb, Tpt1, Fads1, Rpl36, Cth, Gpx1, Atp5pd, Pglyrp2, Mat1a, Lpcat3, Fbp1, Gls2, Sc5d, Kng1, Uba52, Sult1a1, Hmgcs2, Egr1, Apoe,
Igfbp2, Aldh9a1, Cd74, Mpeg1, Pon1, Grn, Ehhadh, Hpd, Agxt, Ctsl, Itih2, Got1, Tmsb4x, Hadh, C3, Cp, Uqcrb, Polr2k, Ftcd, C6, Bhmt, Ttc36, Hpx, Hsd3b7, Fgb,
Ahcy, Hgfac, Decr1, Hadha, Pzp2, Aadac, Atp5f1b, Plin2, Lap3, Ang, Atp5f1e, Rps26, H2bc4, Hspd1, B2m, Atp5mf, Por, Slc3a1, Inmt, MT2A, Ndufa5, Abca3, Apom, Ebp, Psmb7,
Clu, Sds, Ahsg, Ndufs5, Pah, Vtn, Hspe1, Malat1, Acsl5, Itih3, Fga, Suox, Elovl2, Igfbp1, Rps2, Serpina6, Chchd10, Serping1, Uqcrfs1, Lcat, Lgals9, Aass, Nnmt, Hp, Rpl36a,
Tff3, Dbi, Abcd3, Aldob, Gjb1, Apoh, Uox, Hspa1b, Cox4i1, Apcs, Rpl11, Rps29, Cbs, Apoc4, F5, Phyh, Ptpmt1, Sdc4, Actg1, Ndufs6, Ech1, Rpl38, Sqstm1, Apoc2, Cox5a,
Sdc1, Hamp, Apoa1, Chka, Ndufa1, Id2, C2, Foxq1, Rpl37a, Cox5b, Nrn1, Fads2, Hsd17b13, Ddt, Nckap1, Fn1, Ndufa3, Phlda1, Apof, Lpl, Mbl2, Hhex, Ndufa13, F2, ADH1A,
Ndufb9, Asl, Il5, Naca, Cyp7a1

Down-regulated or lower (250):
Dnajb11, Osgin1, Gsta1, Ugt1a10, Cfh, Ivd, Ghr, Taldo1, Bnip3, C8a, G0s2, Dstn, Gclc, Gstm2, Abhd3, Ugt3a2, Hmbs, Hyou1, Derl2, Akr1a1, Selenok, Nfe2l2, Pnpla7, Clptm1l, Ttc39c,
Gamt, Slc27a2, Rpn1, Ubc, Suclg1, Acbd5, Glyat, Pgrmc1, Aldh6a1, Rplp0, Cdo1, Mpc1, Cyp8b1, Selenbp1, Saa1, Spcs2, Prodh, Kyat3, Cebpb, Hsp90b1, Gstp1, Magt1, Saa2, Calm1, Blvrb,
Perp, Csad, Reep6, Tsc22d1, C4bp, Kdelr2, Tkt, Amfr, Lrrc58, Crp, Comt, Adipor2, Rida, Ap3s1, Otc, Dusp1, Cers2, Serpina12, Cyp7b1, Hexa, Scp2, Mettl9, Rpl4, Cyb5b, Rplp1,
Creg1, Orm1, Nme2, Iscu, Upb1, Serp1, Acox1, Fetub, Rps12, Asgr1, Cat, Rpl3, Fth1, Hebp1, Aox1, Slc40a1, P4hb, Mcfd2, Prpsap1, Tfpi2, Ugdh, Saa4, Gstm4, Sec24d, Slc22a7,
Idh1, Chp1, Calr, Alas2, Glo1, Entpd5, Bcap31, Thrsp, Mst1, Xdh, Sord, Syvn1, Arrdc3, Pex2, Glrx5, Htatip2, Cyb5r3, Slc37a4, Itm2b, Zfp36, Aldh1a1, S100a10, Spcs3, Alb, Tuba4a, Lrg1,
Gsta4, Abcc2, Apoa5, Edem1, Tram1, Dusp6, Lamp1, Idi1, Gchfr, Cdc34, Gstm1, Slc25a1, Lactb2, Gjb2, Tcp1, Hao1, Rab1a, Aqp8, Ldhd, Slc22a1, Khk, Msra, Oaz1, Ephx1, Acsm5,
Arg1, Mgst1, Canx, Nipsnap3b, Msmo1, Gsta2, Arl6ip1, Krt18, Acox2, Psme1, Rpl7, Manf, Creld2, Abcc3, Dnajc3, Ppib, Herpud1, Id3, Pygl, Ndfip1, Aldh2, Ssr3, Gbe1, C8g, Echs1,
Aadat, Eif4a1, Tmed2, Gpx4, Gclm, Ifitm3, Prdx1, Fdx1, Spint2, Creld1, Eif4a2, Gstm3, Prdx6, Hsd17b2, Hspa8, Gsta3, Aacs, Mttp, Cyp27a1, Pigr, Acsm1, Cyb5a, Pdia4, Krt8, Hspa5,
F2r, Cnih1, Cct6a, Grina, Fasn, Ppp1r3c, Rpl17, Tlcd2, Sdf2l1, Agmo, Agpat2, Fabp5, Tmem50a, Me1, Rgn, Amd1, Cd81, Slc25a47, Dio1, Ddc, Eef1a1, Skp1, Abcg2, Mrfap1, Rarres1,
Slc33a1, Ero1b, Sephs2, F13b, G6pc1, Park7, Higd1c, Cope, Eif1, Apoa4, Smim14, Slc2a2, Adh4, Sec14l2, Elovl6, Elovl3, Gdi2, Slc35b1, Glul, Adi1, Nudt7, Dnajb9, Insig1, Errfi1

Gene set: NFE2L2 DEFICIENCY MOUSE GSE8969 CREEDSID GENE 183
Study: GSE8969
